# FGFR3 KNOCKDOWN HUMAN GSE41035 SAMPLE 1879

Organism: Homo sapiens
Source: KEA3, kinase perturbations GEO library
Content: genes that change after a single kinase is perturbed (GEO study)

Genes (320):
C19orf81 TAFA2 LAPTM5 LOC100506553 CT47A7 OPTC LOXL1 TAC4 EPB42 AMBN SELENOF SIGLEC5 CYP2W1 MMP1 ACTA1 SPATA31D1 FCGBP STYXL2 RPS4XP6 PTCSC1 FGF16 TAF13 JAKMIP3 NEURL3 GABRP
RAPGEF4 ASB12 MT-CO3 ART4 LY6D GAGE12I KRTAP4-5 VMA21 WNT10B LOC145694 LOC101929657 LOC388820 PP13439 LOC285422 SYNC F7 GPR158 MYL1 CFAP20DC SACK1C-AS1 STARD4 EPHA5-AS1 SDR16C5 REG1CP FEV
KRTAP4-12 CLASP1 DDAH1 CLEC14A CBY2 CTSC LOC100505903 SDHAF3 PRH2 RAB3IL1 TNP1 VAT1L PRELID3B FLJ12825 LOC284632 VASN ACOD1 IRF8 OXTR LOC221814 COLEC12 HSD3B2 PLCH1-AS1 FABP4 RSPO3
ZNF792 LINC00113 LOC100287951 DPEP3 MMP10 LOC100505478 NKX6-1 FAM9C TMEM179 NRIP2 TP53INP2 S100A8 PANX3 LOC254896 SULT2B1 LOC645188 PAMR1 KCNS1 DHRS9 SEMA4G PRB1 SLC26A10P GZMH GABRA3 TMIGD2
IGFALS TUBAL3 FRMPD1 ANP32D FLJ32790 C4orf17 DIO2-AS1 CYTIP AGR3 HTR1B PIP5KL1 LOC57399 ZNF750 FAM131B IRF7 LOC101928035 LRRC25 CARMIL3 RET CYP2A7 INHBA H1-8 CST2 ZNF385C LINC00654
ASS1 CLCA4 HTR1A LINC01514 KIR2DS4 MMP26 F9 LOC101929154 GPHA2 LOC100505716 DHRS7C IGFBP2 C10orf95 LOC101928333 SH2D4B XKRX BHMT IL20 LCN1 VWA3A SLC1A6 FRK APOBEC4 TREML1 TRPV4
C1orf105 LOC646484 NR2E1 LOC100510009 DEPDC1-AS1 BRINP2 LRIG3 TACR2 FLT3 POM121 LOC100131053 KCNK17 OR1C1 FAM186B SEPTIN1 LOC101928961 SERPINB2 LOC642313 LOC285857 LOC101927769 MMP12 PLAU LOC100287081 LOC653513 NUDT19
KRTAP9-9 BCAR3 GBF1 LOC100288685 CLCNKA S100A12 DCST2 SSC5D KCNH1 AMER1 MYRFL LRRC37BP1 AIM2 JSRP1 SMCP GSC2 RPGR CPNE9 GAFA3 SYNE3 MXRA5 BAMBI LOC100133089 LOC100505983 PRPS1L1
ANKRD19P SLC12A5 PIPOX LOC100129309 SLC23A1 ASB15 PADI3 LINC00668 LINC00221 GJA8 NFE2L3 SMCR5 ENPP7 LOC100131662 CR1L DDX6 USP30-AS1 BTNL8 SGPP1 LOC100132005 ROBO1 H2BC13 NPBWR2 CKMT1A LINC01350
LOC729839 HES7 GAGE8 DMBT1 LOC728073 C21ORF116 USP9X CCDC9B LINC01242 CXCL11 MYH3 CYMP KIR2DL2 CATSPERZ DPP10-AS1 PRB3 LOC100286999 EFEMP1 LOC375196 UCN2 COX6A1P2 KRT20 CCDST KAAG1 SORD
TM4SF1 CDKL2 KHDRBS2 GAGE1 CCL27 LOC100130268 EVI2B SUSD5 FAM238C TNFRSF1B NACA2 ANKRD22 NSG2 LOC100507630 CCDC88B KLHL11 SLC22A2 CA9 IGFBP6 CXXC4 TM4SF4 SLURP1 TFDP3 PCSK9 POLR2M
S100A7 KCNIP2-AS1 NXPH1 TMEM92-AS1 GNG4 KRABD1-AS1 POU4F3 HYAL4 BPIFA4P KRT12 LOC286009 GOLGA6L6 HMGN2P46 PHEX-AS1 KL TTLL6 SNORA71B NRG4 SHISA2 PAGE4 LOC441167 FZD6 SGCA FBXW10 GAGE3
FAM224B CSNK1A1P1 LOC100507164 LOC648987 AHR CARD18 POGLUT3 HCK GJD4 SCN5A GYPC LOC100290278 CCL25 ART5 BTF3P11 DKFZP434E1119 ZNF22-AS1 LINC00520 KIR2DS2 LINC01618
